Organism: Homo sapiens
Source: Enrichr library LINCS L1000 Chem Pert Consensus Sigs
Set type: genes differentially expressed after treatment with a drug or compound
Resource: https://maayanlab.cloud/sigcom-lincs/#/Download

Up-regulated or higher (243):
ACTA1, ADGRG2, ADO, AK4, AKR1D1, AMMECR1, ANAPC10, ANOS1, ANXA10, AQP3, ARG1, ARG2, ARHGEF6, ARL6IP1, ASAP1, ASPH, AZU1, BAG2, BCAT1, BCHE, BCL11B, BEX1, BPHL, CA2, CACYBP,
CALCA, CALCB, CALML3, CAV1, CAV2, CBFB, CCL5, CCNE2, CD8A, CD96, CDCA4, CDKN2A, CDKN2C, CEACAM1, CEACAM8, CFH, CHSY1, CKAP2, CLC, CLDN1, CLEC11A, CLGN, CNIH4, CNPY3, COL11A1,
COL3A1, COL5A2, CP, CPVL, CRIP1, CRISP3, CST7, CTSG, CTSV, CXADR, CXCL13, CXCL14, CXCL9, DDX3Y, DEFA4, DEFB1, DEGS1, DKK2, DMAC2L, DNAJA3, DNMT3B, DPYSL3, DSG1, DUSP12, EFHD1,
EIF1AY, ELANE, ENOPH1, ENPP1, EPCAM, ERLIN1, FAM216A, FBXO11, FBXO28, FBXO5, FGG, GAS1, GGCT, GLG1, GNAS, GNLY, GPR171, GPR65, GRB14, GSTM3, GZMK, HAL, HAT1, HERC5, HNRNPA3,
HNRNPH3, HOMER1, HOXC6, HSD17B2, HSP90AA1, IFI44L, IL1RAP, IL6R, INAVA, INHBB, INHBE, JMJD6, KAZN, KCNJ15, KCTD3, KDM5D, KIF14, KLRK1, KRT10, KRT23, KRT5, L1CAM, LAP3, LAPTM4B, LEPROTL1,
MAPT, MBP, MGMT, MMP8, MPHOSPH6, MRS2, MS4A3, MTDH, MTR, MXRA5, MYH10, NDUFS2, NEFH, NELL2, NKG7, NKX2-2, NPTX2, NPTXR, NPY1R, NR0B1, NR5A2, NVL, NXN, OLFM1, PAPSS1,
PBX3, PCF11, PDZK1, PEG3, PIEZO2, PLAAT3, PLAAT4, PLCL1, PLK1, PLLP, PLS1, PNO1, POLR3G, PPIF, PPP1R14B, PPP1R1A, PRTN3, PSAT1, PTGER3, PTPN13, PTTG1IP, PUF60, RADX, RBMS1, RBPJ,
RGCC, RHOH, RIDA, RNF125, RPA3, RPN2, RPS4Y1, RTN2, RUNX3, S100A2, S100A7, S100A9, SCGB1D2, SCGB2A2, SCML1, SCUBE2, SELENOP, SEPHS1, SERPINA5, SHB, SLC20A1, SLC25A15, SLC30A1, SLC38A2, SLC39A14,
SLCO3A1, SLPI, SMYD2, SNAP25, SORL1, SOWAHC, SPC25, SRSF6, ST3GAL1, STAR, STIP1, SUSD4, SUSD6, SYT1, TACSTD2, TAF9B, TANK, TFPI, TIAM1, TM7SF3, TMEM177, TNFAIP6, TPD52, TRHDE, TRIM14,
TSPAN8, TYRP1, UAP1, UCK2, USP9Y, VCAM1, VTCN1, WASF1, WDR26, XCL1, XPO7, ZBTB18, ZNF281, ZNF512B, ZNF551, ZNF586, ZNF711, ZNF83

Down-regulated or lower (245):
ABCA1, ABCA8, ABCC5, ABCF3, ABHD11, ACP5, ADH1B, AGR2, AK1, AKAP12, ALDH1A1, ALDH2, ALOX15B, AMACR, ANO3, ANPEP, AOC1, AOX1, APBB2, ARAP3, ARF5, ARPP21, ASAP2, BASP1, BCR,
BLVRB, BMP7, C2CD2, CAPG, CAPNS1, CCDC47, CD14, CDC42, CDC42EP4, CDH17, CDX1, CEACAM5, CEMIP, CHST2, CLASRP, CLDN15, CLDN3, CLDN4, CLDN7, CLIP3, CLPTM1, COX6B1, CST3, CTSB, CYBB,
CYFIP1, DACH1, DCUN1D4, DDIT4, DEFA5, DEFA6, DHRS3, DIXDC1, DLST, DNAJC7, DRC9, DSG3, DUSP1, DUT, EFEMP1, EFHC2, EML1, EMP1, EMP3, EMX2, ENGASE, EPHB2, EPS8L3, EXOSC4, EYA1,
F3, FABP6, FAM171A1, FBN2, FGFBP1, FHL1, FMOD, FXYD1, G6PD, GGT1, GNG11, GPA33, GPER1, GPNMB, GPRC5A, GRIA2, GSDME, GTPBP8, HBB, HEPH, HMGCS1, HMOX1, HNRNPA0, HSPA2, ID1,
ID3, IDH2, IFT57, IGFBP2, IGFBP6, IL13RA2, INSIG1, IRF9, ISG20, ISLR, JCHAIN, JUNB, KCNJ2, KLF4, KLHL24, KRT81, LAMA4, LGALS3, LGALS9, LGR5, LHFPL2, LMNB1, LMO4, LMOD1, LPIN1,
LPXN, LRP1, LRRC32, LSS, LTA4H, LTBP1, LYN, MAGEA3, MAGEA6, MAOA, MBOAT7, MCOLN1, MCTP1, MECOM, MEOX2, METRN, MFAP5, MGP, MLF1, MME, MMP1, MMP12, MMP3, MN1, MS4A4A,
MT1E, MTMR11, MTMR14, MUC2, MYO1E, MYO5C, NEBL, NID2, NOTCH2, NOX1, NR3C1, NR4A1, NUP85, NUSAP1, ODAM, OLFM4, PCDH9, PCP4, PDLIM4, PELI1, PER2, PGC, PHYH, PLA2G2A, PLBD1,
PLCB1, PLPP3, PLTP, PMP22, POLR2I, POR, POU2AF1, PPP1R3C, PRUNE2, PTGER4, R3HDM4, RAD23B, RASIP1, RBP4, REG1A, REG1B, REG3A, RELB, RGS4, RGS5, RHOB, RHOBTB1, RNASE1, RNASE6, RNF43,
RNH1, RPS6KA2, RUBCNL, S100P, SCAND1, SCD, SCN3A, SLC12A2, SLC7A7, SMTN, SORBS2, SPINK4, SPOCK1, SPP1, SPTBN1, SRC, SRGN, ST6GALNAC2, SULF1, SULT1B1, SYNGR2, TCF4, TCL1B, TFF1, TFF3,
TGFBI, TKT, TLR4, TMEM158, TMT1A, TNFAIP2, TNFAIP3, TNFRSF11B, TP53I3, TPD52L1, TPPP3, TPSAB1, TPSB2, TRAPPC3, TSPAN1, TSPO, TSPYL5, XYLT1, ZEB2, ZNF185

Set: Sulfafurazole
